Set: BRD-K03829970_-666_MCF7_24.0_h_10.0_um
Species: Homo sapiens
Database: Harmonizome dataset LINCS L1000 CMAP Signatures of Differentially Expressed Genes for Small Molecules
Set type: small molecule perturbation
Association: gene-small molecule associations by differential expression of gene following small molecule perturbation
Measurement: gene expression by L1000 assay

Increased expression (151):
1060P11.3, ABCA1, ACKR3, ACSL3, ADM, ADO, AMIGO2, APLP2, AREG, ARL4C, ATP10D, ATP1B1, ATP2A2, BASP1, BLNK, BSG, BTG1, C6orf62, CA2, CA4, CADM1, CAV1, CAVIN1, CBR3, CCL5,
CD52, CD9, CDH3, CDKN1A, CEBPA, CEMIP2, CES1, CHST15, CKB, CKM, CLIC3, CLU, COCH, COTL1, CTSL, CTSZ, CXCL13, DDX3Y, DPYSL3, DUSP4, DUSP5, DUSP6, EGLN3, EGR2, EMP3,
EPAS1, EPHA2, EPHX1, ETV5, FGFR3, FGL2, FHL1, FN1, FOSL1, G0S2, GADD45A, GADD45B, GLA, GNA11, GRN, GSN, GSTM3, H2BC21, HBEGF, HES1, HLA-DQA1, HOPX, HPCAL1, HSP90B1, ID4,
IER5, IGF2R, IGFBP3, IGHM, JAG1, KCTD5, KLF11, KLF4, KRT17, LAMP3, LYST, MAP1LC3B, MB, MIR22HG, MLEC, MLLT11, MMP12, MOSPD1, NCAM1, NDRG1, NEB, NID1, OPN3, PCSK6, PDE10A,
PDGFA, PEG10, PERP, PHLDA1, PHLDA2, PLXNB2, PRTN3, PTPRE, REEP1, RGCC, RPS11, RPS4Y1, S100A8, S100A9, SAT1, SEMA4C, SEPTIN10, SERPINE2, SFN, SLC16A3, SLC6A8, SNAI2, SOWAHC, SOX9, SPEN,
STC1, TANK, TENT5A, TGFB1, TIGAR, TIMP2, TIPARP, TKTL1, TMEM158, TMSB15A, TNS1, TSPAN3, TSPAN4, TUBB2A, TUBB2B, TUFT1, TXNIP, UBE3B, VAMP1, WAC, WFS1, XCL1, YES1, YPEL5, ZFAND5,
ZNF12

Decreased expression (143):
AARS1 ABCE1 ABLIM1 ADAMTS1 ADIRF AHNAK2 AKR1C3 ALDH1A1 AMDHD2 ANP32A ANXA7 APEX1 ARMCX6 ASNS ATP5MJ BDH2 BEX3 BUB3 C3 CCN3 CCNA2 CDK4 CFB CHEK2 CHMP4A
CP CSE1L DCK DCPH1 DEPTOR DLD DLK1 DNAJC12 DNALI1 ECI2 EEF1E1 EIF2S2 EIF4B ELOVL5 ELP1 EMG1 EPRS1 ESR1 FCGBP FHL2 GABPB1 GARS1 GATA3 GLOD4 GRIA2
GTPBP8 HAUS4 HNRNPR HOXC6 HPRT1 HSP90AA1 IARS1 IGF1R IMPDH2 JPT2 LSM4 LYPLA1 LYRM4 MAGED2 MARS1 MCTS1 METTL1 MLPH MMP7 MRPL12 MRPL15 MRPL16 MRPS16 MRPS30 MRPS33
MUC1 MUC16 MYC NAP1L1 NARS1 NBN NEAT1 NHP2 NIT2 NME1 NPM1 NPM3 NR2F2 NUP107 PAPOLA PARP2 PCBD1 PCLAF PIGB PKIG PPA1 PRIM1 PRKDC PRPF19 PRSS2
PSMG1 PSPH PTGS1 QDPR RBM28 RGS10 RGS4 RMND1 RPL22 RRP1B RSL24D1 RUVBL1 SCCPDH SCP2 SLC11A2 SLIRP SORD SORL1 SPDEF SSBP1 TCERG1 TCN1 TFF1 TFF3 TIMELESS
TIMM9 TLE1 TMEM109 TMEM126B TMEM14A TMEM47 TMEM97 TOX TPD52L1 TSPAN13 TUBB UGCG WDR12 WFDC2 XBP1 XIST XPO1 XPOT
